LPAR5
Homo sapiens, Enrichr library LINCS L1000 CRISPR KO Consensus Sigs

Set type: genes differentially expressed after knockdown, knockout, mutation or overexpression of the named gene
Resource: https://maayanlab.cloud/sigcom-lincs/#/Download

Up-regulated or higher (245):
ABCG2, ACSM3, ACTG2, ACTN2, ADI1, AMACR, AMIGO2, AMPD1, AQP1, AQP3, AQP4, ASS1, ATP2A2, ATP8B1, AVL9, BACE1, BAMBI, BHLHE41, BPHL, C3, CA12, CAPN3, CCNF, CD2, CD200,
CD99, CDC42, CDC42EP4, CDH3, CDHR1, CDK5R1, CEACAM5, CENPE, CFI, CHEK2, CHI3L1, CHI3L2, CHL1, CLCA1, CLEC2B, COXFA4L2, CRABP1, CRIP1, CST6, CTNNAL1, CTSH, CX3CR1, CXCL14, CXCL5, CXCL8,
DCK, DCLK1, DEGS1, DENND2D, DIPK1A, DOK5, DPY19L1, ECM2, EGLN3, EMP3, ENO2, EPHA4, EPHB2, ESR1, EVI2A, FBXO3, FCER1G, FCGBP, FCHSD2, FKBP9, FRZB, GAP43, GATA6, GATM, GCA,
GJA1, GOLGA8H, GRB14, GREB1, HERC5, HLA-DOB, HMGB2, HMGCS1, HOXC6, HOXD1, HS3ST1, HSD11B1, HSDL2, HSPA2, IFI27, IFI44, IFI44L, IFI6, IFIT1, IFITM1, IGFBP2, IGFBP4, IGFBP5, ISG15, ITGAV,
KCNJ2, KCNN2, KDM5D, KLHDC8A, KLK6, KRT19, KRT2, KRT23, LACTB2, LAMP5, LMO2, LPAR1, LPCAT1, LSM5, LXN, MAB21L2, MAF, MAOA, MAOB, MAP2K6, MAP3K5, MAPKAPK5, MAPT, MARCKSL1, MATN2,
MB, MCAM, MED13L, MEF2C, MELK, MGP, MMP7, MPZL2, MTUS1, MUC2, MX1, MXRA8, MYH11, NCAM1, NDP, NID2, NLGN4X, NMU, NOTCH3, NT5E, NTRK2, NUP107, NUSAP1, NVL, OLFM1,
PARM1, PCP4, PDE4B, PDK1, PDLIM3, PDLIM5, PDZRN3, PKIA, PLA2G12A, PLA2G2A, PLAAT4, PLGRKT, PLN, PLS1, POLE2, PPA2, PPP1R13B, PPP2R5C, PPP3CA, PRAME, PRKACB, PRKCA, PRKD3, PTHLH, PTP4A2,
PYGM, RAB25, RALGAPA1, RAPGEF5, RARRES1, RBP1, RELB, RESF1, REX1BD, RGS10, RGS4, RGS5, RLN2, RNASE6, RNASET2, RPL36, RPS4Y1, RTN1, RUBCNL, RUFY3, S100A10, SCG5, SCGB1D2, SCGB2A1, SCGB2A2,
SELENOW, SERPINF1, SH3YL1, SLC39A8, SLC4A4, SLC5A6, SLN, SMARCC1, SMYD3, SPARCL1, SPCS3, SPINT2, SRGN, SSPN, ST14, STAR, STEAP1, SUCLG2, SVIL, TARDBP, TCF7, TGFBR3, TMBIM4, TMEM158, TMEM168,
TMEM87A, TMOD1, TNC, TPM4, TPRKB, TRIB2, TRPM4, TSPAN7, TXNDC9, TYROBP, UCP2, VCAM1, VLDLR, WT1, YWHAH, ZFP36L2, ZFPM2, ZNF239, ZNF451, ZW10

Down-regulated or lower (244):
FCN3, CHMP4A, ZNF768, AHSG, ATG101, ZKSCAN1, TBC1D16, ACSL1, IL6, SMAD1, TFEC, SFRP1, NFATC3, RBPMS, ABHD4, GPC3, MICALL1, BHMT2, UPP1, TXNIP, SETD5, CDKN1A, EIF5A, PCK2, GABRP,
INHBE, RAB11FIP1, AKR1B10, KLF9, PEG10, S100A12, CYFIP2, KCTD5, PLXNB2, TYMS, OARD1, NACC2, ABCC1, ITGA6, ECM1, ACTN4, NPC1, SLC39A14, EMP1, AKAP1, NFKBIA, HMOX1, PPM1H, HACD1, XPO7,
BTBD3, MGLL, LGALS3BP, CES2, CES1, DSP, HOXB2, ATF3, CCP110, WIPI1, CERS2, NPR3, GDF15, SIL1, SAA4, MPO, PSMD9, FOSL1, SCARB2, PYGB, INTS3, SERPINA5, SERPINB5, FHL1, TNFSF9,
CHP1, ANGPT1, ADIPOR2, RALA, CCND2, EGR1, IRS2, FBN2, BEX3, PROM1, RAB3B, SULT1A1, TENT5A, KRT18, CRP, PHACTR2, CD70, SULT1C2, TRIB3, STIP1, RBP4, GRN, ABAT, TICAM1, SRSF1,
AKR1C3, CA2, BCL2L1, LGALS1, TALDO1, TMPRSS11E, EPS8L2, FCN1, GPX3, ALDOB, ID1, MCL1, HLA-DPB1, SEC24C, DHRS2, STK24, F5, COQ8A, GDE1, SCPEP1, PPM1D, SEPHS2, RCBTB1, PLPP3, RAB5IF,
PRNP, TFF2, AKR1B1, SGCE, BTG1, CUL1, ZMYND8, FBN1, ZNF12, FDXR, GSTA1, ORM1, COL2A1, PFKFB3, ZMAT3, PPIF, GADD45A, ADAMTSL3, ZNF589, BTG3, RAB13, NFKBIE, FGFR3, APOBEC3A, GAREM1,
MET, KIF5B, AGPAT2, EIF4H, PCNA, PDXDC1, CLIP2, NHERF1, MGAT4B, TNFRSF10B, FABP4, KCNAB2, AKR1C1, DSG3, CHAC1, KAZN, CD52, PIP5K1B, TWF2, PMAIP1, RARRES2, PHLDA1, LAMA2, CD151, BTG2,
CDC34, DYNC1LI2, HDGFL3, TCEAL9, NLRP2, AKR1C2, SLCO4A1, SDC2, STC2, SLC38A1, PERP, BIRC3, CLU, CDIPT, ANPEP, HMGCS2, MAGEA6, AZGP1, PPL, KRT24, PFN2, PER1, ANO1, KANK2, GC,
INPP4B, GTPBP2, INPP1, MSMB, TRIP6, FLRT3, DDIT4, ALB, LAMB1, ZNF185, DNAJA3, EXOC7, SIK1, CPA3, PTP4A1, SGK1, SUPV3L1, CTSD, PSCA, AMOTL2, APOB, FGFR1, CTSA, SNRPB, RHCG,
VNN1, DPT, CSNK1D, DLC1, ETS2, HPGD, SLC39A6, STX4, SLIT2, IFRD1, ZNF91, SLC2A3, HSPB1, YIPF6, APOA2, VCAN, BLNK, PXDC1, BEX1
